# geranyl-acetate

Organism: Homo sapiens
Source: Harmonizome dataset LINCS L1000 CMAP Chemical Perturbation Consensus Signatures
Set type: small molecule perturbation
Association: gene-small molecule associations by differential expression of gene following small molecule perturbation
Measurement: gene expression by L1000 assay

Increased expression (1):
- CYCS (cytochrome c, somatic)

Decreased expression (1):
HSPA8
